Gene set: ribostamycin-2705
Species: Homo sapiens
Database: Harmonizome dataset CMAP Signatures of Differentially Expressed Genes for Small Molecules
Set type: small molecule perturbation
Association: gene-small molecule associations by differential expression of gene following small molecule perturbation
Measurement: gene expression by microarray

Increased expression (99):
- ABCB4 (ATP binding cassette subfamily B member 4)
- ABCB6 (ATP binding cassette subfamily B member 6 (LAN blood group))
- ABCG4 (ATP binding cassette subfamily G member 4)
- ADORA1 (adenosine A1 receptor)
- ARSD (arylsulfatase D)
- ATP10A (ATPase phospholipid transporting 10A (putative))
- BIRC7 (baculoviral IAP repeat containing 7)
- BLK (BLK proto-oncogene, Src family tyrosine kinase)
- CADM4 (cell adhesion molecule 4)
- CCDC85B (coiled-coil domain containing 85B)
- CEACAM3 (CEA cell adhesion molecule 3)
- CELA2A (chymotrypsin like elastase 2A)
- CHRNB2 (cholinergic receptor nicotinic beta 2 subunit)
- CLMN (calmin)
- CNTNAP2 (contactin associated protein 2)
- COL4A5 (collagen type IV alpha 5 chain)
- COL6A1 (collagen type VI alpha 1 chain)
- CPE (carboxypeptidase E)
- CXCR3 (C-X-C motif chemokine receptor 3)
- DCN (decorin)
- DDX28 (DEAD-box helicase 28)
- DES (desmin)
- DMP1 (dentin matrix acidic phosphoprotein 1)
- DNAH17 (dynein axonemal heavy chain 17)
- DRC3 (dynein regulatory complex subunit 3)
- ERG28 (ergosterol biosynthesis 28 homolog)
- FAM149B1 (family with sequence similarity 149 member B1)
- FBP1 (fructose-bisphosphatase 1)
- FPR3 (formyl peptide receptor 3)
- GDPD2 (glycerophosphodiester phosphodiesterase domain containing 2)
- GJA8 (gap junction protein alpha 8)
- GLS (glutaminase)
- GPR132 (G protein-coupled receptor 132)
- GSTA3 (glutathione S-transferase alpha 3)
- HLA-DPA1 (major histocompatibility complex, class II, DP alpha 1)
- HNF1A (HNF1 homeobox A)
- HRG (histidine rich glycoprotein)
- HTR2B (5-hydroxytryptamine receptor 2B)
- IGFBP5 (insulin like growth factor binding protein 5)
- IGHA1 (immunoglobulin heavy constant alpha 1)
- IGHM (immunoglobulin heavy constant mu)
- KCNH6 (potassium voltage-gated channel subfamily H member 6)
- KCNMA1 (potassium calcium-activated channel subfamily M alpha 1)
- KSR1 (kinase suppressor of ras 1)
- LHB (luteinizing hormone subunit beta)
- LOX (lysyl oxidase)
- MAGEA5P (MAGE family member A5, pseudogene)
- MAPT (microtubule associated protein tau)
- MBNL1 (muscleblind like splicing regulator 1)
- ME3 (malic enzyme 3)
- MPDZ (multiple PDZ domain crumbs cell polarity complex component)
- MTARC1 (mitochondrial amidoxime reducing component 1)
- MYF5 (myogenic factor 5)
- MYL10 (myosin light chain 10)
- MYL11 (myosin light chain 11)
- MYL2 (myosin light chain 2)
- NNMT (nicotinamide N-methyltransferase)
- NR1I2 (nuclear receptor subfamily 1 group I member 2)
- NRL (neural retina leucine zipper)
- OLFM1 (olfactomedin 1)
- OR2B2 (olfactory receptor family 2 subfamily B member 2)
- PAPPA2 (pappalysin 2)
- PAX2 (paired box 2)
- PCDHGA3 (protocadherin gamma subfamily A, 3)
- PDCD6 (programmed cell death 6)
- PDE4DIP (phosphodiesterase 4D interacting protein)
- PGAM2 (phosphoglycerate mutase 2)
- PLAAT4 (phospholipase A and acyltransferase 4)
- PLCB1 (phospholipase C beta 1)
- PLXDC1 (plexin domain containing 1)
- PPP2R2B (protein phosphatase 2 regulatory subunit Bbeta)
- PPP2R5B (protein phosphatase 2 regulatory subunit B'beta)
- PRELID3A (PRELI domain containing 3A)
- PRSS22 (serine protease 22)
- PVT1 (Pvt1 oncogene)
- RAB11B (RAB11B, member RAS oncogene family)
- RAB27B (RAB27B, member RAS oncogene family)
- RAI1 (retinoic acid induced 1)
- RASGRP2 (RAS guanyl releasing protein 2)
- SIGLEC15 (sialic acid binding Ig like lectin 15)
- SIGLEC8 (sialic acid binding Ig like lectin 8)
- SIM2 (SIM bHLH transcription factor 2)
- SLAMF1 (signaling lymphocytic activation molecule family member 1)
- SLC17A6 (solute carrier family 17 member 6)
- SLC24A1 (solute carrier family 24 member 1)
- SLCO2A1 (solute carrier organic anion transporter family member 2A1)
- SNAP25 (synaptosome associated protein 25)
- SORBS3 (sorbin and SH3 domain containing 3)
- SORCS3 (sortilin related VPS10 domain containing receptor 3)
- SPN (sialophorin)
- SULF1 (sulfatase 1)
- SULT1A2 (sulfotransferase family 1A member 2)
- TLX3 (T cell leukemia homeobox 3)
- TM4SF1 (transmembrane 4 L six family member 1)
- TNFRSF11B (TNF receptor superfamily member 11b)
- TP53I11 (tumor protein p53 inducible protein 11)
- TRAF1 (TNF receptor associated factor 1)
- UTP14A (UTP14A small subunit processome component)
- ZNF205 (zinc finger protein 205)

Decreased expression (98):
- THAP7 (THAP domain containing 7)
- ATG9A (autophagy related 9A)
- TMEM134 (transmembrane protein 134)
- MILR1 (mast cell immunoglobulin like receptor 1)
- CHRNA5 (cholinergic receptor nicotinic alpha 5 subunit)
- ZNF76 (zinc finger protein 76)
- DZANK1 (double zinc ribbon and ankyrin repeat domains 1)
- SLC7A9 (solute carrier family 7 member 9)
- GPALPP1 (GPALPP motifs containing 1)
- FLT4 (fms related receptor tyrosine kinase 4)
- RUSC2 (RUN and SH3 domain containing 2)
- PLD3 (phospholipase D family member 3)
- CCL4 (C-C motif chemokine ligand 4)
- RAB3IL1 (RAB3A interacting protein like 1)
- ZNF219 (zinc finger protein 219)
- COLQ (collagen like tail subunit of asymmetric acetylcholinesterase)
- MAGEH1 (MAGE family member H1)
- CBX4 (chromobox 4)
- TBX19 (T-box transcription factor 19)
- DNAJC1 (DnaJ heat shock protein family (Hsp40) member C1)
- IFNA14 (interferon alpha 14)
- IDI2-AS1 (IDI2 antisense RNA 1)
- RHBDD3 (rhomboid domain containing 3)
- OLAH (oleoyl-ACP hydrolase)
- CD37 (CD37 molecule)
- GLCE (glucuronic acid epimerase)
- PARG (poly(ADP-ribose) glycohydrolase)
- OVGP1 (oviductal glycoprotein 1)
- FAM120C (family with sequence similarity 120 member C)
- CXCL2 (C-X-C motif chemokine ligand 2)
- BATF (basic leucine zipper ATF-like transcription factor)
- IQSEC1 (IQ motif and Sec7 domain ArfGEF 1)
- DKK2 (dickkopf Wnt signaling pathway inhibitor 2)
- CAMKMT (calmodulin-lysine N-methyltransferase)
- ERN2 (endoplasmic reticulum to nucleus signaling 2)
- ZBTB25 (zinc finger and BTB domain containing 25)
- EFNA3 (ephrin A3)
- INA (internexin neuronal intermediate filament protein alpha)
- OLR1 (oxidized low density lipoprotein receptor 1)
- PRF1 (perforin 1)
- GPR27 (G protein-coupled receptor 27)
- CD69 (CD69 molecule)
- CTSO (cathepsin O)
- ZNF668 (zinc finger protein 668)
- MRTFB (myocardin related transcription factor B)
- ZNF329 (zinc finger protein 329)
- CES3 (carboxylesterase 3)
- SRPX (sushi repeat containing protein X-linked)
- NBR2 (neighbor of BRCA1 lncRNA 2)
- CCDC57 (coiled-coil domain containing 57)
- SH2D4A (SH2 domain containing 4A)
- SCG5 (secretogranin V)
- GCH1 (GTP cyclohydrolase 1)
- ANKH (ANKH inorganic pyrophosphate transport regulator)
- CSGALNACT1 (chondroitin sulfate N-acetylgalactosaminyltransferase 1)
- CDA (cytidine deaminase)
- QPCT (glutaminyl-peptide cyclotransferase)
- NINJ2 (ninjurin 2)
- VASH2 (vasohibin 2)
- PIM2 (Pim-2 proto-oncogene, serine/threonine kinase)
- TSPAN13 (tetraspanin 13)
- JUP (junction plakoglobin)
- DNM3 (dynamin 3)
- SLC35E3 (solute carrier family 35 member E3)
- PENK (proenkephalin)
- SLC38A6 (solute carrier family 38 member 6)
- LRP3 (LDL receptor related protein 3)
- NME8 (NME/NM23 family member 8)
- AMDHD2 (amidohydrolase domain containing 2)
- CLIP2 (CAP-Gly domain containing linker protein 2)
- C6orf47 (chromosome 6 open reading frame 47)
- PODXL2 (podocalyxin like 2)
- PEX13 (peroxisomal biogenesis factor 13)
- BMERB1 (bMERB domain containing 1)
- TMBIM1 (transmembrane BAX inhibitor motif containing 1)
- CHST7 (carbohydrate sulfotransferase 7)
- RRAGB (Ras related GTP binding B)
- CCT6B (chaperonin containing TCP1 subunit 6B)
- GPR65 (G protein-coupled receptor 65)
- RAC3 (Rac family small GTPase 3)
- PDE6C (phosphodiesterase 6C)
- EIF5A2 (eukaryotic translation initiation factor 5A2)
- SLC25A23 (solute carrier family 25 member 23)
- KCTD7 (potassium channel tetramerization domain containing 7)
- FAM50B (family with sequence similarity 50 member B)
- ETAA1 (ETAA1 activator of ATR kinase)
- PIK3R2 (phosphoinositide-3-kinase regulatory subunit 2)
- CCDC85C (coiled-coil domain containing 85C)
- ACOX2 (acyl-CoA oxidase 2)
- ULK1 (unc-51 like autophagy activating kinase 1)
- SLC3A1 (solute carrier family 3 member 1)
- SSBP3 (single stranded DNA binding protein 3)
- CLGN (calmegin)
- NHERF1 (NHERF family PDZ scaffold protein 1)
- SPINK2 (serine peptidase inhibitor Kazal type 2)
- GRPR (gastrin releasing peptide receptor)
- ZNF177 (zinc finger protein 177)
- PIGH (phosphatidylinositol glycan anchor biosynthesis class H)
